Experiment: SOX4 KD HUMAN GSE4225 CREEDSID GENE 64 DOWN
Species: Homo sapiens
Database: ChEA3 benchmark signatures
Content: genes that go down after a single transcription factor is knocked out, knocked down or overexpressed (GEO study)

Genes (346):
CAPRIN1, HMGN2, RPL11, UBB, MDH1, CD81, CCT2, UQCRC1, PTMA, HINT1, AHCYL1, HSD17B10, RPL15, COX6C, COX7B, SLIRP, RPL36, IFITM2, ATP5F1B, PABPC4, NDUFS6, HLA-F, IL32, ASS1, LDHB,
JPT1, RPL36A, COX7C, GPI, FSCN1, PSMA5, PDIA3, PFKM, RHOB, ATP5PB, CFL1, RPS26, GPX4, HSP90AB1, IFITM1, RPL10, PSMA7, GABARAP, MYL12B, HLA-E, GNG5, TUBB4B, SCCPDH, GOLM1, PEBP1,
DBI, EIF4A1, UQCRQ, JTB, RPS21, SGK1, TUBA1B, RBBP7, GRINA, HSPA5, ATP5PO, PRDX4, CS, ATP5PD, TUBA1C, RPL5, PFDN5, NDUFA3, TM9SF2, EIF3I, USP11, UBE2C, SEC31B, MTARC1, CKS2,
DKK1, HLA-A, HSPA8, MTCH2, NDUFA1, EIF2S3, MRPS2, H3P6, PPIB, PSMC3, SETP4, SDHA, IFI30, LRRC59, ERH, RPL36AL, RPL24, SF3B5, CCT7, GSTP1, STRAP, PPA1, PABPC3, PSMB3, PPP2R1A,
EFEMP1, PMP22, RPN2, TMEM147, RPSA, NPC2, BACE2, AQP3, RPL35, ACTB, PSMB2, TMA7, H2AZ1, ATP5F1A, VIM, RPS5, MGST3, TAGLN2, RPS13, PABPC1, SLC25A3, ATP5MG, SSR1, TSPAN8, RPL23,
HSPE1, HSPA1B, LPCAT1, PKM, PSMB6, EEF1D, COX7A2, LITAF, CHCHD2, TUBA3C, TPX2, GSTM1, NPM1, AKR1B1, PSMA3, NDUFS3, ARF1, PRDX1, HSPB1, RPS14P3, ACTN4, LY6E, UQCRH, CANX, ATP5F1E,
FAU, FABP5, CAPZA1, PARK7, SLC25A5, MACROH2A1, EEF1A2, NONO, PTTG1, ATP5F1D, TMSB4X, SPCS1, HNRNPAB, NDUFB11, RPS7, ATP5MF, SSR4, HNRNPA1P10, RPL6, TUSC3, SRP14, CCT5, GNB2, B2M, RAN,
LGALS3BP, GCSHP5, RPS6, TKT, MORF4L2, UBE2V1, EIF3CL, EIF3L, SEM1, SNF8, ANXA5, CGA, ACAT1, RPL26L1, RPL14, SMS, SNRPF, UQCR10, PTPRO, COX5A, HSP90B1, EDF1, HMGN1, LTA4H, IARS2,
CBX3, PTGES3, VDAC1, RPL10A, HLA-C, DNAJA1, UQCR11, UQCRB, GGCT, TUBB3, KRT18, RPLP2, MRPL11, UCP2, BTF3, PRDX3, KRT17, CCT3, PTBP1, RPS8, SNRPB, RPS9, GALNT2, RPL18, AP2S1,
AHCY, PDIA6, LAPTM4B, RPA3, HLA-B, OAT, TAF10, SLC7A5, FIBP, ACTG1, SRSF3, TMBIM6, BANF1, PRMT1, HMGB1, NHP2, NDUFA13, PTGES, TUBB, PSMB4, RPL35A, ALPP, MYL6, SNRPD2, CCT6A,
MIF, DSTN, NME1, CCT4, FTL, MCM7, RPL4, SET, PHB1, P4HB, KDELR2, POLR2L, FBL, UBA52, TOMM6, CCN5, ADAR, SOD1, IMPDH2, DYNLL1, MRPL24, COX6B1, NR4A1, RCN1, PIK3C2B,
ATP5F1C, SUB1, DDX39B, YWHAE, SDHAP1, COX6A1, RPL30, UBE2M, ATP5MC3, GSTM3, MDH2, BMP2, EIF3F, C1QBP, CCNB1, EIF4G2, NDUFA2, ATP5PF, PFN1, BSG, SRSF9, SKP2, VOPP1, PSMB7, RRM1,
TRAP1, NME1-NME2, UBE2S, PON2, RHOA, NAP1L4, PSAP, CISD1, ATP1B3, HMGN3, YBX1, COX4I1, PSME1, GPX1, GSTM2, NDUFS2, TUFM, EIF4B, FLNA, EEF2, GSDME, HSP90AA1, CYCS, HLA-G, ENO1,
ANXA1, CYC1, HNRNPA2B1, ATP5MC1, SUMO2, COXFA4, TMEM258, HSPD1, KPNA2, APMAP, PDCD6, PPT1, NDUFS8, NDUFC2, SNU13, PRDX6, CCN1, RPLP0, MANF, IFITM3, MTCH1
